# CPD002 PC3 6H-sulfasalazine-10.0

Organism: Homo sapiens
Source: Enrichr library LINCS L1000 Chem Pert
Set type: genes differentially expressed after treatment with a drug or compound
Resource: https://clue.io/

Up-regulated or higher (36):
BMP3, ITGA5, CHIC2, DOK4, CHRM2, TM4SF1, DLG3, CTRB2, NOS3, PTPN21, G3BP1, NRL, NPBWR2, CUL5, DTNB, TEX41, CEP170, PRKCH, BNIP3, COPS7B, ALOX5AP, ADH7, AZU1, BRD3OS, RBM12B,
DHRS2, EPS8, ITGA6, QTGAL, FAM234B, MFSD1, MISP, CLEC7A, ANK2, PMP22, EIF5A

Down-regulated or lower (35):
ABI2, ANXA2P1, ANXA2P2, APEX1, APOC4, APOD, ARTN, ASGR2, ASH1L, ASS1, BAHD1, BRCA2, CAPN10, CCDC81, CD55, CD84, CDK10, CRCT1, CYLD, CYP2C9, DHRS7, ECEL1, ERG28, FN1, H2AC11,
HADHB, HLA-DOA, HNRNPH2, JPT2, KCNJ12, KLF3-AS1, MAMLD1, MAPK13, PLPP1, PPIE
